Organism: Homo sapiens
Source: Enrichr library LINCS L1000 Chem Pert
Set type: genes differentially expressed after treatment with a drug or compound
Resource: https://clue.io/

Up-regulated or higher (43):
BST2 C1QB CA12 CDKN1B COL3A1 CYP4B1 DEPP1 EFEMP1 FGG FZD7 GABRP GJA1 GLUL HPGD ID2 IFI6 IMPA2 LAMP3 LOX LY6D NEAT1 NPDC1 PAPSS2 PEG10 PLAAT3
PLBD1 PPFIBP2 PSPH RARRES1 RGS1 RGS2 RPL39L SAP30 SMAD6 SNX11 SUV39H1 TBXA2R TLE1 TMT1A TSC22D3 TUSC3 VAV3 ZNF586

Down-regulated or lower (95):
SATB2, HBEGF, STEAP1, BTG2, RAC2, DCLK1, LPXN, F2RL1, PHLDA1, PHLDA2, EPHA4, POLR1C, ODC1, PDGFA, CXCL1, CCL20, TMEM158, PLAUR, LIF, PRNP, TGFBI, NRIP1, MMP9, SERPINB2, SOX9,
TNC, NR4A2, SPP1, LEF1, ZFP36L1, TOP1, MAFF, HMGA2, IGLV2-23, IGHM, EPHA2, IGKC, LAMC2, FHL2, DUSP6, EGR2, PTPRN2, ALDH1A3, MYC, KCNJ15, LCN2, RGS10, NOP16, IGHD, KLF10,
SMURF2, TGFBR2, SCG5, ARHGEF2, EGR1, SRPX, GDF15, CCN1, ANXA3, FOSL1, PLAU, EGR3, IER3, CYP1B1, IL1A, IER2, STX1A, IL1B, ELK3, LAMB3, PLEK2, FN1, ACTN1, LDLR, MSMB,
SERPINE2, MMP3, G0S2, RAI14, ADRB2, ENC1, CCN2, TSPAN1, IGKV1-5, IGKV4-1, INHBA, CCND1, MICAL2, UAP1, DUSP4, GLIPR1, F3, CXCL8, CEACAM6, EREG

Gene set: LJP006 MCF10A 3H-lapatinib-3.33
